# Cell-essential genes in D283 Med

Organism: Homo sapiens
Source: BioGRID ORCS
Library: Avana (CRISPRn, knockout, Cas9)
Format: Pool, negative selection
Genes scored: 17670
Analysis: CERES
Hit criterion: Score.2 (FDR) < 0.05
Study: Meyers RM (2017), PMID 29083409

To identify gene hits at an FDR < 0.05, ORCS estimated FDRs for the CERES Avana dataset using customized gold-standard positive and negative sets of genes. The custom positive set included genes essential in at least 90% of cell lines in both the CERES Avana dataset (PMID:29083409) and the 10 lines included in Bertomeu et al. (PMID:29038160). The custom negative set included genes essential in zero cell lines from one of the two datasets and in <=10% of the other dataset.

Hits (1977):
RAN, POLR2L, TBC1D3C, BUB3, PSMD14, RPS20, PSMA1, PSMB3, SS18L2, RPL4, DDB1, CDC123, ETF1, SBDS, PSMB5, ANKLE2, DBR1, POLR2J, GINS2, CDC45, MYC, RFC2, XPO1, PSMD7, TBC1D3H,
SNAPC1, EIF2S1, CDK7, RPP21, SMU1, EEF2, TRMT112, RPL37, RRM2, POP5, NEDD1, PSMA3, SARS1, POLR3A, CDC23, PHF5A, RPS11, PSMA6, POLR3H, LRR1, RNGTT, DYNLRB1, AURKB, NUDT21, RUVBL1,
CHAF1B, WDR82, PAFAH1B1, SPC24, SF3A1, DNAJC17, YARS1, RPL12, LSM2, ATP6V1F, SNRPD1, PSMB4, POLR2I, ATP6V0C, WDR18, SNRNP200, FARSB, TSR1, VPS25, MAK16, SRSF7, SNRPB, RFC3, KIF11, CCT3,
ATP6V1B2, NCAPG, POLD3, COPB1, PPWD1, PWP2, RRM1, YRDC, BUD23, RBM22, COPA, DDX49, ESPL1, POLR1A, PSMB6, BRF2, RACK1, INTS11, UTP15, UTP4, PUF60, EIF1AD, CPSF1, LYRM4, SFPQ,
RPA1, RPL23, POLR1C, NARS1, TRNT1, AIRIM, DHX33, PRPF19, AARS1, TRAPPC1, RPL27, SNRPA1, PCNA, FAU, MTBP, CIAO1, RPL24, CDCA8, RPL8, RPL18, DDX54, SF3A2, DHX37, NIP7, DDX47,
MED30, KPNB1, PRPF8, TAF1C, PDRG1, RPL10A, VCP, SNRPF, POLE2, SF1, THAP1, NUP85, PSMA2, EXOSC8, MMS22L, RACGAP1, RPS29, POLR2C, RPLP2, XAB2, WDR77, SMC2, TUBGCP2, PSMA4, RPL3,
PELP1, LUC7L3, COPS6, TONSL, POLR2E, BUD31, SOD1, RPAIN, DONSON, CNOT3, UBTF, CLNS1A, NELFB, DNAJC9, SF3B3, DDX56, EIF3B, NUP43, LSM8, LSM7, CENPN, SNRNP25, WDR12, ELP6, WDR43,
MASTL, MCM7, PRC1, CHAF1A, DDX41, ERH, SNAPC5, ELOB, TXNL4A, CTCF, ZPR1, LONP1, ATP1A1, EIF3CL, EIF3A, PRELID1, CDK1, SAE1, SNAPC3, RABGGTB, METTL16, EXOSC4, CDC16, BUB1B, SDE2,
ECD, ANAPC11, SNRPD2, ARL2, RBM48, CCT4, PSMD6, UBE2M, WDR1, TRRAP, SNW1, RPA3, EIF4A1, SRSF2, GAPDH, WDHD1, TANGO6, PSMA5, ISCU, TAF6, RPS13, ATP6V1A, TRIAP1, TINF2, RPS8,
RPS6, PMPCA, CHMP6, CDC20, ATP2A2, MARS1, ELP5, TARS1, OSGEP, INTS3, DAD1, YKT6, PRPF31, PDCD11, WEE1, NOP14, RPL19, TIMM10, GGPS1, POLR2A, NFS1, ORC6, CENPK, RPP40, PHB1,
HAUS1, NEDD8, MAD2L2, DDX55, COPB2, POLR3K, RPS27A, RAE1, ROMO1, RABGGTA, U2AF1, LTO1, WDR5, ACTL6A, RUVBL2, DTL, TUBB, ZMAT2, BYSL, IMP4, TCP1, CDIPT, PRMT1, SNRPE, INTS4,
GPN2, RBM8A, GINS1, NCBP2, HNRNPK, TOP2A, RPL11, CPSF4, TXN, TOMM22, COPS3, RPLP0, RPL7A, NOP58, RPS15A, CRNKL1, SF3B5, RPL26, POLR3B, MTREX, PSMA7, POLR3F, RPL5, EXOSC2, MMS19,
ALG11, DPAGT1, GTF2B, PRPF38B, BIRC5, SNRPC, RFC5, NOL10, AFG2B, XRN2, RCC1, URB1, CIAO3, CRCP, PSMC2, RPL14, SMARCB1, MTOR, BCL2L1, GTF2A2, CDC27, WDR74, CUL1, MIS18A, COPS5,
SRSF3, VPS28, CLP1, UPF2, TBCB, RPL27A, PSMC5, RPS9, XRCC6, NAA50, HSPE1, HSPA9, INTS9, RPS25, PSMB2, EIF5A, POLE, RPS28, WARS1, PKM, PFDN6, CDT1, SSRP1, KRI1, PSMD13,
HAUS5, HEATR1, GEMIN5, SF3A3, GTPBP4, POLR2B, SEC13, NOP10, MED8, POLR2D, CHEK1, POLR1F, MCM2, PSMD2, ELP3, PKMYT1, PSMD4, PTPN23, TIMELESS, COPG1, ALDOA, CLTC, TRAPPC3, DUT, NXT1,
SUPT5H, EIF5, RPL9, ATR, CAPZB, DMAP1, PPP4C, SF3B4, DYNC1H1, CWC22, SEPHS2, KARS1, NAE1, MCM4, RMP64, QARS1, RPS12, TPX2, EIF2B2, CDC5L, RPL18A, UTP20, SF3B1, CENATAC, MED11,
HYOU1, TMED7, RRN3, HDAC3, GPN3, NUP93, ANAPC2, NUTF2, IMP3, MCM5, PPA1, RNPC3, MED4, NOL9, RPAP1, CARS1, ATP6V0B, NOC3L, RSL1D1, EIF3D, FCF1, UROD, EIF3G, SRP54, LSM3,
DHX8, DCTN6, SAP30BP, NMD3, YJU2, NUDCD3, PFDN2, RRP12, DHX15, IPO13, CDC7, POLD1, SHQ1, ZNHIT2, RPN1, NCAPH2, HNRNPH1, MEPCE, WDR75, PPP2R1A, RTTN, PRIM1, ISY1, TARDBP, PCBP1,
PMF1, NCBP1, PSMD11, SMG1, KANSL3, GPN1, ARIH1, RPL37A, GINS3, PABPN1, RPS3, H3C15, GUK1, TPI1, SUPT6H, NSMCE3, SRSF1, PWP1, NUS1, TUT1, CACTIN, PTPA, HSPD1, IPO11, NCAPG2,
WDR55, ERCC2, SACM1L, CCNA2, PSMC3, VHL, EMC3, BRIX1, AHCTF1, PGD, RPS19, PYROXD1, ARMC7, MAT2A, CSNK2B, PCBP2, EIF3I, AP2S1, CCT8, SRSF11, INTS1, ELL, DARS1, SNIP1, SEH1L,
CHMP2A, TAMM41, ECT2, MRTO4, TOP3A, DTYMK, RPF2, RPL31, CHERP, PLK4, PSMG1, NRDE2, GNL2, PPAN, CDC37, NXF1, RPS17, THOC5, PLK1, SBNO1, SNU13, USP5, RPS15, VARS1, ILF3,
NOP56, RRS1, CHCHD4, RPS18, LETM1, TOMM40, SF3B2, ZMAT5, PCF11, NRF1, RBM39, PRPF38A, SRBD1, UTP3, PRELID3B, METTL14, UPF1, SEC61A1, ALG1, EIF4E, TICAM2, KIF23, RTCB, UBA2, KRR1,
SNAPC2, RPS16, COG3, KAT8, TTI1, POLR2K, RTF2, SSU72, BMS1, DYNC1I2, DHPS, SYS1, EIF3M, CENPW, KIN, DPH3, WDR7, MICOS10, EEF1G, RBM25, HNRNPM, MCM3AP, SPOUT1, CKAP5, GRWD1,
GEMIN4, NAA15, SLU7, RSL24D1, ENO1, RAD9A, HARS1, CIAPIN1, POLR1B, PRPF6, TTC27, EIF2B3, RPL7, SNRNP70, SNRNP35, RFT1, RPP14, CSTF1, RBM17, NPLOC4, POLR1E, MARS2, RBM14, U2AF2, TTK,
URI1, WDR3, GTF3A, UTP18, PSMD1, PI4KA, WBP11, RPA2, NCAPD3, CSTF3, CDK9, GARS1, ABCE1, NOPCHAP1, HNRNPC, RPL32, POLR2G, SOD2, SEM1, PSMC6, EEF1A1, EIF3F, EP400, TBCA, TAF2,
SRP14, EXOSC6, DNM2, TAF7, NOP2, GTF2E1, PMPCB, NUP205, GNB1L, DDX42, CUL2, ILF2, EXOSC5, HINFP, SNRPD3, NHP2, PREB, PRMT5, SENP6, CHD4, UBE2N, PAM16, DDX10, RPS24, NAT10,
RPL13, FBL, STRAP, SYMPK, CCT5, NSA2, YEATS4, DCTN5, ALG2, MRE11, RPAP2, PSMG3, FDXR, CIAO2B, SUMO2, MED1, PAK1IP1, USP36, CTU2, ELP1, SART3, TICRR, CPSF3, SNF8, RPL35,
ELAC2, GSPT1, IK, TOPBP1, MFAP1, SGF29, NUP98, TELO2, CDC40, YARS2, PAXBP1, URM1, SMG6, NACA, TAF5, EBNA1BP2, FIP1L1, SKP2, ZNG1B, IARS1, BRF1, USPL1, RIC1, PAF1, NUF2,
RAD51, EIF2B1, PPP2R3C, TMA16, RGPD6, SEPHS1, RPN2, SPC25, ADSL, PPP2CA, THOC3, GPI, NOB1, FAM86B1, CLSPN, DHDDS, PSMG4, ADAT2, TRAIP, DNAAF10, NOP16, KEAP1, GET3, NAPA, SON,
CHMP4B, TAF8, GET1, AURKA, SEPSECS, ZBTB11, PDCD2, RPTOR, TTC1, NUDC, EPRS1, NVL, EIF3H, SRRT, NOL7, ACTR6, SMC4, FOXD4, TEDC1, VMA22, CMTR1, CCNH, EIF4A3, NIFK, EMC7,
UBL5, LSM4, NSF, ATP6V1E1, TXNRD1, CSE1L, AP2M1, SPCS2, NOC4L, RBBP4, RAD51D, EFTUD2, TUBG1, TUBE1, NLE1, MCM6, THOC1, POLD2, NDC80, CDC26, GBF1, SKIC8, ZNF335, SNRNP27, MED9,
CDIN1, GFER, ATF4, PHAX, SUPT16H, TAF10, GSTT2B, GRPEL1, RBM19, TNPO3, MYBBP1A, H2AZ1, VRK1, HUS1, CFAP298, MIS18BP1, TRAPPC8, LRPPRC, ZNF559, TUBGCP3, FMC1-LUC7L2, MED26, AAMP, SNRPG, TRAPPC4,
TTF2, DHX9, NR2C2AP, DNAJA3, CFAP20, SPDYE2, SRP72, METTL1, MPHOSPH10, LSM6, MED22, TSEN34, EIF4G2, ATL2, NDOR1, CEP85, MDN1, CDCA5, ST20-MTHFS, MOCS3, DDX51, RPL36, CHORDC1, KTI12, UBE2I,
ARCN1, RAD21, CENPT, GTF2H4, BDP1, TRAPPC11, IPO7, SLC7A6OS, INTS13, MNAT1, PPP1R2, JAZF1, EIF4G1, NUP88, DBF4, RPS23, TIMM9, PGS1, ZC3H18, RPS14, AHCY, RPS7, MRPL33, NUP133, MRPL12,
RIOK1, CEP43, MRPL21, SRP19, INTS15, EIF6, SCFD1, TIMM44, CDK2, SLC2A1, ESF1, CTNNBL1, GPS1, NPAT, FEN1, AFG3L2, RPLP1, COPE, SMC3, EXOSC10, IFITM3, CCDC174, NUP214, ZC3H8, H3C13,
EFL1, WDR46, FNTB, PSMC4, PPP1R8, KRABD5, TPR, MRPL49, FBXO5, GTF3C4, GINS4, EWSR1, PSMD3, RPL17, SNAP23, ACTR10, SMG5, UBR4, RBAK-RBAKDN, HSF1, NMNAT1, LSG1, RRP7A, UBA3, CYCS,
TUBGCP4, ZNF217, MVK, LDB1, CCNB1, PPIL1, SART1, RNMT, PFN1, CPSF2, BRD4, PDAP1, SEC61G, PHB2, ZNF830, RBBP6, INTS5, TPT1, HNRNPL, IPO9, AQP7, MRPS11, HEMK2, STX5, TEN1,
HMGCS1, SRSF10, LSM10, MRPS21, SNRNP48, UFD1, HSCB, SPRTN, RPL34, MED10, TIMM13, CCT2, ZRANB2, HSPA5, ATP6V1C1, MED6, ANKRD11, POP7, MED7, RPL6, EMC1, DDX27, ZNF492, PES1, PLRG1,
ANAPC5, POLR3C, MBTPS1, AATF, NUP107, SPDL1, OIP5, ZNHIT3, DOLK, ORC5, ANAPC1, GLE1, CINP, CDAN1, MYBL2, ALYREF, MRPL4, PSMG2, ZNHIT6, PSTK, NOL6, DDX21, POLR1H, BORA, PABPC1,
ZNF207, ORC3, POLA2, DNM1L, TSG101, SMNDC1, UBE2L3, RPS3A, CPSF6, LINC03124, SLX9, SGO1, TOMM20, ZNF574, SRCAP, RPP30, COPS4, RANGAP1, NFYC, PPP1R7, HYPK, RTRAF, NDUFAB1, INTS7, IARS2,
AK6, WDR33, RPL38, SCAP, MRPS23, RCL1, NELFA, GTF2E2, DSN1, BCLAF1, CEBPZ, MRPL15, POLR2H, TSEN54, CCND2, SNAPC4, TBCD, SRP9, VMP1, MRPL32, H2BC13, MCM3, NOTCH2NLA, CCNK, RPS5,
EIF2B5, WDR70, SRRM1, DDOST, EXOSC7, NUP62, DDX24, TARS2, DICER1, COPZ1, TPRKB, FARSA, NUP42, NOP9, SNUPN, KDM8, CTC1, SMG7, RBM28, CHTF8, CCAR1, CDC73, CCT6A, TERF1, WDR24,
RBBP8, DNAJC8, XRCC3, RPE, TTC4, BUB1, XPO5, PPP1R12A, PSMB7, BANF1, NSMCE2, METTL3, SAP18, RPL7L1, PPIL4, XRCC2, TFRC, OR4F4, KANSL2, EIF2B4, PSMD12, TSEN2, MAU2, ESS2, MED17,
PPARGC1B, SETD1A, ELP2, TBCC, CFL1, CDC6, MED18, PRKRIP1, VPS41, SDHC, THOC7, HSPA14, SASS6, WTAP, AFG2A, ZCRB1, POU5F1B, MRPL43, STX18, CTR9, MCMBP, THG1L, CCDC86, RNASEH2C, MED21,
SLC35B1, DRAP1, TOE1, ACTR8, SARS2, RBMXL1, MIOS, EIF3E, RPL23A, TUBGCP5, RPP38, GTF2A1, PCID2, COX7C, XRCC5, TCOF1, ACIN1, DDX20, ZNF593, HIRA, DOHH, ATRIP, ORC1, CNIH4, U2SURP,
TXNL4B, UBE2D3, SMARCA4, RRP1, INTS14, CDK6, ATP6V1H, RPAP3, ANAPC4, RMI1, SRD5A3, NUBP1, ZMYND8, POLR3E, ZNHIT1, MAPRE1, UBC, C9orf78, UBR5, SNRNP40, SLC39A7, MVD, TERF2, TUBGCP6, LCE1C,
CMPK1, PRPF4, INTS8, VPS13D, PRPF40A, VIRMA, EXOSC3, OSTC, ACSL3, CNOT9, COASY, SYF2, TIMM23, RNPS1, SRP68, PPP1R11, SUGP1, RNASEH2A, TIPIN, SKP1, NUP160, VEZT, NAA20, HAUS4, DENR,
PELO, RAD17, TUBA1B, XRN1, ALG1L1P, KDSR, IFITM2, PRPF3, CLASRP, PPP4R2, CNN2, MIS12, HARS2, EARS2, NELFCD, LRRC37A3, SIVA1, SUPV3L1, MSTO1, YEATS2, METAP1, UQCRH, DR1, DDX59, ELOF1,
DIMT1, NOM1, LARS1, DDX23, WNK1, YJU2B, ANKRD20A2P, H3-3A, LCMT1, EEF1B2, USP14, DDX18, LTV1, GTF3C1, NAA35, EEF2KMT, CCNC, TFB2M, NFYB, RNF168, URB2, RPF1, PPIL2, PSMB1, MRPS24,
FDPS, TSLIG3B, MRPS6, DCTN3, FNTA, PPIH, PNKP, COX6C, MRPS16, REV3L, POLR2F, RBBP5, COPS8, PSMC1, NUCLEOLIN, PPP1R15B, RPL41, TFIP11, H2BC4, PTCD3, TGFBR1, PTCD1, SRFBP1, DCLRE1B, TMX2,
COX5B, MRPL10, INCENP, BRCA2, OTOP1, GAK, EIF3L, GCN1, PABIR1, NDUFS5, KATNB1, NOL8, SMN2, ANLN, EAF1, NOC2L, ZBTB17, ISG20L2, SF3B6, H2BC11, 729574, NDC1, MTPAP, CENPH, NAA25,
MED28, GALP, AQR, CARM1, USP7, PPP1R10, SLC16A1, GEMIN7, DDX1, TFAM, WDR4, KIF18A, DHX16, BANP, CTPS1, PRPF39, PYM1, TLN1, NPIPA1, PLA2G10, SUPT4H1, MAGOH, CTDP1, AARS2, NMT1,
TRMT61A, EMC4, NFIB, SUDS3, OTX2, CENPC, TIMM29, MRPS22, CHMP3, MRPL55, MRPL3, GJA3, NDE1, MRPL39, MRPL57, HAUS3, SMARCD1, MRPL45, MRPS12, PRRC2A, TADA1, THAP11, NSL1, MTRNR2L8, TRA2B,
LHX8, TTI2, ANAPC13, HMGB1, ATP5F1B, RSRC2, BNIP1, OLFML3, GEMIN6, DDX11, USP8, DHX36, NCAPH, DIS3, TFDP1, HAMP, DDX19A, NUP155, MAD2L1, MRPS18C, CFDP1, RPP25L, UTP11, CENPA, RNF4,
PSMD8, HAUS6, SPATA31A6, NCAPD2, BET1, MCL1, DRG1, FAF2, ADRM1, HNRNPR, ZW10, COPS2, MRPS10, UQCRFS1, CWF19L2, UTP23, MIPEP, MRPS35, JMJD6, ZNG1C, CHMP7, NRBP1, CD2BP2, COA7, TEX10,
HJURP, SYNCRIP, LAMTOR4, TBL3, NSMCE1, MRPL35, ALG14, TUBD1, DHODH, GOSR2, TRAPPC5, PTTG1, GFM1, KLC2, DAP3, ATP6V1G1, ZNF253, PRDM10, TMED2, GMPS, ASH1L, MYO1H, SURF6, GABPA, FARS2,
HNRNPA1L2, PHF12, UBQLN4, FEM1A, SEC62, CEP192, RPS19BP1, C17orf58, ICE2, PIK3C3, GTF2I, MRPL41, SNRPA, TAF6L, MRPL18, USP39, SUCO, POTEG, MRPL14, POP4, OR1D2, EEFSEC, NUP37, GTF3C2, RPL28,
SDHD, KCMF1, RBM15, RPS21, RNF20, AGAP6, ARGLU1, USP37, SPTLC1, RFC4, EXOC7, CDK8, PRORP, ARGFX, RARS2, ABCF1, PNPT1, BOP1, SDHAF2, ZBTB35, QRICH1, TP53RK, FAM25G, LINC02875, GTF3C6,
TNNT2, COG2, CIT, GRSF1, OGA, PPIE, MED19, H2BC6, KAT5, MED25, RTF1, UMPS, GLMN, NEUROG1, GTF2H3, MRPS18B, POLR3D, TIPRL, SMARCC1, SEC16A, ARMC5, MRGBP, ZNF468, ADAT3, MRPS34,
EIF4B, GTF2H2C, CADM4, PTBP1, THAP12, RPRD2, NUDT4, SSB, EIF2S2, SIGLEC14, VPS54, DCPS, NDUFB4, CAMLG, EIF1, COG4, MRPL22, UQCRB, HNRNPU, MRPL36, RCOR1, NASP, TMEM258, ERCC3, CENPL,
SERBP1, DDX6, NKAPD1, MRPL27, MBNL1, CBLL1, ARID2, ADSS2, ICE1, VMA12, MRPL38, NBAS, RANBP2, ARFRP1, SKA3, RPSA, DPF2, GRB2, SAMM50, EDC4, COX10, RBM42, USP10, TMEM97, ACTG1,
OR1E2, COX15, THOC6, DCTN1, MINDY2, BUD13, TUBA1C, CYC1, PTPMT1, RGP1, NPM1, CEPT1, CEP97, OR5K2, RPS2, GPX4, USF2, MRPS14, LENG8, CTU1, PGAM1, NOP53, MRPS26, SDHB, STARD7,
PDCD6IP, DNAJC11, NF2, POLRMT, RPL36AL, RRP15, CCDC59, PSME1, AASDHPPT, SFSWAP, NSMCE4A, SLC7A5, TIMM22, EED, CYS1, POLR1G, ELOA3BP, QRSL1, FBLIM1, COP1, TSPYL5, LSM11, ELP4, LCN10, MRPL28,
SEC61B, MRPL17, KLF16, PET117, CABP4, BCS1L, PNN, YY1, VPS51, ZNF676, GMNN, RPL15, GNG13, DUSP10, COX5A, CPNE7, MRPL40, EXOC3, RCC1L, MRPL16, HNRNPA1, MED15, HMGN2, RAD1, YBX1,
CXXC1, SLC25A26, CCDC78, ING3, BRPF1, CUL3, H2AC20, ANP32A, LIAS, STIL, YAE1, RBX1, ORC4, MCRS1, MRPS5, H2BC17, TROAP, MRPL20, UBE4B, BRCA1, CBX1, EXOC1, TAF1D, UNC45A, TMEM69,
ABHD11, PPP6C, INS, PTMA, H2BC3, BCAN, TMSB10, FNBP4, NBPF3, CENPP, ISCA2, GSDMA, UFM1, MED27, SPCS3, KNL1, SIN3A, DLST, POLG2, ATP5MF, AKIRIN1, NCKAP1, CDCA3, XPOT, CUL7,
FRG2, PARS2, CDK11A, PALM2AKAP2, PGM5, MZT1, ANAPC15, DCTN4, WDR73, NPIPB5, ARF4, ATP5F1E, E2F6, ZNF816-ZNF321P, STAT5A, KRTAP4-2, MRPL2, GGTLC2, RNASEH2B, KCTD10, MRPL53, POP1, TADA2B, LARS2, AKIRIN2,
RFWD3, NUMA1, MRPL23, H2AC8, KRT10, PFDN4, CEP131, GLRX3, ZCCHC9, EIF3K, NUP153, HOXD13, FOXD4L6, UQCRC1, WBP1, RNF40, PSMF1, H2BC14, NFKBIE, DDX39B, MED29, HMGA1, TK1, RAD51B, RPRD1B,
MIB1, OR11H1, KNTC1, TADA3, CRIPTO, UBAP1, GMPPB, ZNF511, GNL3, CDS2, SUPT20H, UQCC2, ALG8, MATR3, SDAD1, NUP35, RTEL1, DNAJA1, KMT5A, NDUFS3, RPL30, MKRN1, COG7, ZNF24, COG1,
RRP9, EXOC4, ELOC, PPAN-P2RY11, SLC3A2, UBE2H, SDHA, MST1, ECT2L, PEF1, NFRKB, GTF2H1, SSBP3, SETD5, MXRA7, ZNF622, RTKN, GET4, FIS1, WAC, ADNP, PSD4, TBL1XR1, CWC25, B3GNT4,
SSBP1, LRRC37B, AMD1, CYP27B1, VPS52, PDCD7, KIF14, SLC25A10, C19orf53, NPIPA5, TMCO6, TAF5L, LIN54, MEX3A, MED16, SPTAN1, SRPRB, RBIS, IER3IP1, GCSH, EPS8L3, GTF3C5, CYFIP1, AGAP5, PPY,
TRAPPC2L, BRD8, INTS2, UGP2, SRSF6, MFN2, GATC, RAB5IF, GTF2F1, WRN, GYS1, SMARCE1, RSAD1, CNOT2, IL24, UQCRC2, ACD, RARS1, ANAPC10, KLHL11, TEFM, RPIA, FASTKD5, KRTAP5-7, PRPF18,
GOLGA6L1, MRPS7, CRAMP1, RANBP3, NOL12, VPS37C, ZSWIM7, PCYT1A, ERVW-1, H2AC12, SINHCAF, CAPS, EXOC8, ALDH18A1, CCND1, NAA40, NUP54, HSD17B12, ZNF680, PNRC2, KDM2A, PC, AJUBA, TBC1D29P, IMPDH1,
ZNF254, ZNF236, SDC1, SRRM2, DLD, MRPL47, HES7, IFT70A, IFNLR1, TEDC2, SLBP, HLA-C, GLRX5, TRIM49C, TPM2, PPP1CB, FDX1, VARS2, H2BC21, MRPS2, DDX52, KDM1A, CAD, PRAMEF17, DET1,
DDX28, ZC3H4, KRTAP5-9, RUMY2, MED20, MOG, NOS1AP, CNOT1, REXO2, OR2T33, RFFL, C1orf74, TOP1, CSH2, EIF3J, KDM4A, FSAF1, FOXM1, PALB2, TAF1A, UQCR10, DNAJC2, PDCD6, EXOC5, ENSA,
MRPL24, RPL35A, RPL13A, TCERG1, CCT7, ERICH5, COG6, COG8, EGLN2, SLC25A19, AURKAIP1, TFAP2D, SRF, NSFL1C, CCP110, EXOC2, TWNK, DDX5, UBB, NDUFAF8, RBM12, STON1-GTF2A1L, EMC2, RBM33, ZNF407,
HAUS8, ESPN, ATP6V1D, ZPBP2, FTSJ3, LAMTOR2, DIDO1, MGAT1, ZFP90, KRTAP10-1, HEXIM1, IMPDH2, KRTDAP, PRP4K, MIMS1, TMEM167A, ANKRD17, HLX, TGS1, ZFAND5, ATP5MC2, YIPF2, EXOSC1, SLC35G6, DUSP12,
IGSF5, FOXG1, H4C15, ASF1B, CPOX, NFATC2IP, DSCR4, RBM18, MRPS30, PDCD5, SDHAF1, DERL2, C1QTNF4, MRPL54, ATP1B3, HNRNPH3, NOLC1, CREB1, BRD9, DNMT1, ZBTB18, DGCR8, BCCIP, COQ4, TMEM161B,
DCAF6, RBM5, MRPS27, BOLA2, LENG1, ATP5F1D, OR9Q2, CHCHD1, CCDC12, MRPL19, COX11, HSP90AB1, TTC14, SLC25A3, ACTB, YJEFN3, YPEL5, SRPRA, MRPS25, TGIF2-RAB5IF, METTL17, CNTNAP1, RNF8, RIOK2, SMTN,
MPZL1, STIMATE-MUSTN1

Cells: D283 Med (Medulloblastoma Cell Line)
Setup: Timecourse, 21 Days
Phenotype: cell proliferation
